AB-30-CR11_1uM
Homo sapiens, Harmonizome dataset NIBR DRUG-seq U2OS MoA Box Gene Expression Profiles

Dose=1uM, Bi-2536, Polo-like Kinase-1 (Plk-1) Inhibitors;Antimitotic Drugs targeting PLK1, BRD4 (Novartis, 11364421)

Link: https://pubchem.ncbi.nlm.nih.gov/compound/11364421
Set type: drug perturbation
Association: gene-drug perturbation associations by differential expression of gene following drug perturbation
Measurement: gene expression by RNA-seq

Increased expression (117):
TIMP1, MT2A, MT1E, TUBB4B, CCDC85B, CDC20, COTL1, JPT1, TUBA1C, CAVIN1, PDLIM4, HMGA1, ATP6V0B, DCXR, HRNR, SDC4, RHOF, CCN2, CCL20, POLR2L, CCL3, ZYX, BCL2A1, TMBIM6, VGF,
PHLDA2, ADRM1, LAGE3, HPCAL1, PPP3CA, MYEOV, DYNLL2, TMSB10, MT1H, KRT18, MT1X, USB1, RNASE1, RNASEH2C, HBEGF, IL18, GLRX, ETV5, CAMK2N1, SHC1, IMP4, TRNP1, MYL12B, TXNL4A, AAMDC,
DYNLRB1, ITM2C, RPS2, PMEPA1, PRDX1, FTL, PNPLA2, RNF181, BOLA2B, TUBB2A, EPHA2, SLC25A4, PLEKHB2, IMPDH2, DUSP5, ABCB1, SLC6A8, SSR3, CCNI, FGFR3, IL11, PTTG1, TXNDC17, SQSTM1, FGFR1,
CCS, BUD31, SERTAD1, MT1G, NDUFV3, RACK1, UBE2Z, RPL28, TAF10, BOP1, CREB5, ATP5F1B, NANS, SLC25A21, DRC7, C6orf62, BCL2L12, TBCB, PHC2, MYL12A, CXCL8, PLEC, DVL1, EIF4A1, NFKBIE,
PSMB1, PRDX5, RPL36AL, EFHD2, LINC02762, MAFF, PIM3, MAP1LC3B2, CD44, HELZ2, RGS4, PELI1, BLOC1S4, PAG1, PTTG1IP, STX5, VIM

Decreased expression (224):
TRIP6, PDLIM1, CRYAB, EDN2, PCLAF, SERPINH1, AP1M2, HAPLN1, CCDC80, TMSB4X, RRM2, ID3, DTYMK, HSD17B4, KRT80, FXYD6-FXYD2, MCM5, MCM3, KCNN4, TNS3, FAM111A, TPM1, ID1, CDK4, S100A2,
CXCL14, SDC1, AKIP1, CCL26, PCLO, KRT75, MCM7, COL16A1, HIRIP3, MTHFD1, MCM6, COL1A1, SYNGR1, APOBEC3B, WNT11, MFAP2, MAGED1, SUGCT, MMP24, PLAC8, ANXA8L1, ACKR3, MINDY4, SYTL1, TNNT2,
SIVA1, GINS2, TMEM45A, CAV1, GSTM4, TGFB2, COMT, TSPO, TCF19, MAB21L4, CFAP58, PCOLCE, LYPD1, BDH1, ZNF32, FOXS1, PARP2, TGFBI, TUBB, DPYSL3, ACOT2, KLK6, DDB2, PLK2, DIPK1B,
HOXC11, ADGRG1, BMP4, FANCG, NECTIN4, MOB3B, GTF3C6, HRCT1, NUPR1, ANP32B, DUT, COL8A1, AMIGO2, CCDC9B, XPO1, HSPB1, EEF1A2, SPTB, CRABP2, C1QTNF2, STMN1, ACOT1, ARHGEF40, TYMS, GKN1,
HOXA7, MDK, PHGDH, IGFBP5, COMTD1, TRIM16, PLCXD1, GPRC5A, FKBP9, HNRNPD, CLPP, FEN1, NREP, NUP62, HPS4, ABLIM1, CUEDC2, VAMP8, MISP, PDK2, RBMS3, MAP3K7CL, SUN3, PRTFDC1, SYTL3,
ANO2, NCF2, AOX1, PIDD1, POMZP3, NAP1L1, GPX8, PAFAH1B3, MAGED4B, HINT3, TMEM37, TMEM223, RUNX2, IFI27L2, LY6K, FAM171A1, FZD2, CDC45, NRG1, TCEAL2, MKS1, ALOX5, ST6GALNAC5, MN1, NFIB,
CDKN1C, WDR76, CNPY4, TIAM2, E2F2, CBX2, ECH1, ETV2, PKMYT1, C5orf46, OBSL1, TSTD1, PDLIM2, ZNF219, IRS1, CALB2, SERPINB6, COMMD4, C1orf198, TRPM2, URGCP, LCTL, UNG, TP73, PEF1,
DPM3, TNNT1, NTHL1, RAD54L, MPP3, TMEM9, TRIM22, HDGFL2, NRM, UFC1, DDIT4, URGCP-MRPS24, LRRN1, IGF1R, PRAME, MTHFD1L, CHD3, ADAMTS6, PKN3, ANXA11, PIANP, SYT12, DEPP1, DCHS2, PER3,
SLC25A15, HOXB7, GSTO2, HMGB2, SHOC1, SLC1A3, CMBL, L1CAM, CREB3L1, HOXC10, SSC4D, TNNI3, DCTN2, GP6, CNN1, ZFP64, ZCCHC3, MELK, F2R, SEPTIN3, LMCD1, MED24, TFDP1, FOXF2
